Gene list: BRD-K83336168_-666_HT29_6.0_h_10.0_um
Species: Homo sapiens
Database: Harmonizome dataset LINCS L1000 CMAP Signatures of Differentially Expressed Genes for Small Molecules
Set type: small molecule perturbation
Association: gene-small molecule associations by differential expression of gene following small molecule perturbation
Measurement: gene expression by L1000 assay

Increased expression (44):
IGHD, DNAJB1, S100A10, HTATIP2, CLDN10, H2BC12L, HMOX1, H3-3B, BAG3, IGFBP7, CDKN1A, DDIT4, KLF4, GABRP, EGR1, MFAP5, TARBP1, HSPH1, ODC1, SLC7A5, SCPEP1, 1060P11.3, RFC5, PGGHG, CAPN2,
FOS, SFN, CP, PSAT1, GOLM1, HSPA6, NT5E, PPP1R15A, CSRP2, CHI3L1, IER5, CDK5R1, MSX1, SERPING1, UBR7, H2BC8, TNFAIP6, AKAP8, GLUD1

Decreased expression (41):
- PEG3 (paternally expressed 3)
- DDX17 (DEAD-box helicase 17)
- PTGS2 (prostaglandin-endoperoxide synthase 2)
- MYRF (myelin regulatory factor)
- TFF3 (trefoil factor 3)
- CSF2RB (colony stimulating factor 2 receptor subunit beta)
- THBS1 (thrombospondin 1)
- LIPG (lipase G, endothelial type)
- CALB1 (calbindin 1)
- KLHL9 (kelch like family member 9)
- DCK (deoxycytidine kinase)
- DHRS2 (dehydrogenase/reductase 2)
- LTBP1 (latent transforming growth factor beta binding protein 1)
- PCP4 (Purkinje cell protein 4)
- FCGBP (Fc gamma binding protein)
- CCR7 (C-C motif chemokine receptor 7)
- CANT1 (calcium activated nucleotidase 1)
- PBX1 (PBX homeobox 1)
- CD164 (CD164 molecule)
- CYP3A5 (cytochrome P450 family 3 subfamily A member 5)
- QKI (QKI, KH domain containing RNA binding)
- GPX2 (glutathione peroxidase 2)
- MYC (MYC proto-oncogene, bHLH transcription factor)
- SAMSN1 (SAM domain, SH3 domain and nuclear localization signals 1)
- TIPARP (TCDD inducible poly(ADP-ribose) polymerase)
- KANK1 (KN motif and ankyrin repeat domains 1)
- DUOX2 (dual oxidase 2)
- RGS2 (regulator of G protein signaling 2)
- CD59 (CD59 molecule (CD59 blood group))
- KRT20 (keratin 20)
- SOX4 (SRY-box transcription factor 4)
- WFDC1 (WAP four-disulfide core domain 1)
- LGALS3BP (galectin 3 binding protein)
- REG1A (regenerating family member 1 alpha)
- IER3 (immediate early response 3)
- PHLDA1 (pleckstrin homology like domain family A member 1)
- NRIP1 (nuclear receptor interacting protein 1)
- TFPI (tissue factor pathway inhibitor)
- NFKBIA (NFKB inhibitor alpha)
- PRKAR2B (protein kinase cAMP-dependent type II regulatory subunit beta)
- MGP (matrix Gla protein)
